Gene list: BRD-K08316444_-666_PC3_24.0_h_0.63_um
Species: Homo sapiens
Database: Harmonizome dataset LINCS L1000 CMAP Signatures of Differentially Expressed Genes for Small Molecules
Set type: small molecule perturbation
Association: gene-small molecule associations by differential expression of gene following small molecule perturbation
Measurement: gene expression by L1000 assay

Increased expression (35):
CXCL3, LPL, SLPI, SLC16A3, TXNIP, TNFAIP3, SRGN, FCGBP, PFKFB3, CRISP3, MMP19, IL7R, DDIT4, TBC1D8, ITGA6, PTGS2, LCN2, ITGA5, KIF20A, LOX, KRT5, BNIP3, 1060P11.3, CSNK1E, H2BC21,
SIK1, S100P, H2AC8, EDN1, IL1B, ROBO1, CSF2RB, CXCL2, PDZK1IP1, CXCL1

Decreased expression (19):
C1S, CDCA4, COG2, COL6A3, DTL, FXYD6, GINS2, LGALS3BP, LUM, MCM2, MCM3, MCM6, PALLD, PCLAF, PLS1, RFC5, SERPINE2, SMAD1, SULF1
